Organism: Homo sapiens
Source: Harmonizome dataset Tahoe Therapeutics Tahoe 100M Perturbation Atlas
Set type: drug perturbation
Association: gene-drug perturbation associations by differential expression of gene following drug perturbation
Measurement: gene expression by RNA-seq

Increased expression (100):
- MT2A (metallothionein 2A)
- TMSB10 (thymosin beta 10)
- RPL23 (ribosomal protein L23)
- RPL3 (ribosomal protein L3)
- SMOC1 (SPARC related modular calcium binding 1)
- FTL (ferritin light chain)
- RPS4Y1 (ribosomal protein S4 Y-linked 1)
- AKAP12 (A-kinase anchoring protein 12)
- STC1 (stanniocalcin 1)
- RPS12 (ribosomal protein S12)
- RPS19 (ribosomal protein S19)
- HIVEP2 (HIVEP zinc finger 2)
- RPL11 (ribosomal protein L11)
- SHANK2 (SH3 and multiple ankyrin repeat domains 2)
- RPS27 (ribosomal protein S27)
- THSD4 (thrombospondin type 1 domain containing 4)
- RACK1 (receptor for activated C kinase 1)
- RPL4 (ribosomal protein L4)
- RPL36 (ribosomal protein L36)
- RPS17 (ribosomal protein S17)
- GPRC5A (G protein-coupled receptor class C group 5 member A)
- TPI1 (triosephosphate isomerase 1)
- NDRG1 (N-myc downstream regulated 1)
- HLA-A (major histocompatibility complex, class I, A)
- LGALS1 (galectin 1)
- BASP1 (brain abundant membrane attached signal protein 1)
- PITPNC1 (phosphatidylinositol transfer protein cytoplasmic 1)
- RPL18 (ribosomal protein L18)
- KYNU (kynureninase)
- PLEC (plectin)
- FTH1 (ferritin heavy chain 1)
- RPS3 (ribosomal protein S3)
- MYH9 (myosin heavy chain 9)
- NR4A1 (nuclear receptor subfamily 4 group A member 1)
- FLNA (filamin A)
- CTBP2 (C-terminal binding protein 2)
- RPS4X (ribosomal protein S4 X-linked)
- RPL37 (ribosomal protein L37)
- SAMD4A (sterile alpha motif domain containing 4A)
- ARIH1 (ariadne RBR E3 ubiquitin protein ligase 1)
- HLA-C (major histocompatibility complex, class I, C)
- RPL13A (ribosomal protein L13a)
- HSPA8 (heat shock protein family A (Hsp70) member 8)
- CNOT1 (CCR4-NOT transcription complex subunit 1)
- RPL7 (ribosomal protein L7)
- RPL37A (ribosomal protein L37a)
- ZSWIM6 (zinc finger SWIM-type containing 6)
- SFTPA2 (surfactant protein A2)
- SLC39A14 (solute carrier family 39 member 14)
- EIF3E (eukaryotic translation initiation factor 3 subunit E)
- RPL27 (ribosomal protein L27)
- EGR1 (early growth response 1)
- RPL30 (ribosomal protein L30)
- RPL26 (ribosomal protein L26)
- UBAP2L (ubiquitin associated protein 2 like)
- RPS14 (ribosomal protein S14)
- ANGPTL4 (angiopoietin like 4)
- TIMP1 (TIMP metallopeptidase inhibitor 1)
- HERC4 (HECT and RLD domain containing E3 ubiquitin protein ligase 4)
- TERF2IP (TERF2 interacting protein)
- EEF1A1 (eukaryotic translation elongation factor 1 alpha 1)
- PPP1R15A (protein phosphatase 1 regulatory subunit 15A)
- SERF2 (small EDRK-rich factor 2)
- SMAD2 (SMAD family member 2)
- CTIF (cap binding complex dependent translation initiation factor)
- PMEPA1 (prostate transmembrane protein, androgen induced 1)
- PPP6R3 (protein phosphatase 6 regulatory subunit 3)
- CCL5 (C-C motif chemokine ligand 5)
- LAMA5 (laminin subunit alpha 5)
- EEF1D (eukaryotic translation elongation factor 1 delta)
- HNRNPH1 (heterogeneous nuclear ribonucleoprotein H1)
- NACA (nascent polypeptide associated complex subunit alpha)
- NEDD4L (NEDD4 like E3 ubiquitin protein ligase)
- PYGL (glycogen phosphorylase L)
- RPL35A (ribosomal protein L35a)
- BRD2 (bromodomain containing 2)
- FLNB (filamin B)
- RPS8 (ribosomal protein S8)
- BCAR3 (BCAR3 adaptor protein, NSP family member)
- SERINC1 (serine incorporator 1)
- CYP24A1 (cytochrome P450 family 24 subfamily A member 1)
- PHLDB2 (pleckstrin homology like domain family B member 2)
- COXFA4L3 (cytochrome c oxidase associated subunit FA4L3)
- FOXO3 (forkhead box O3)
- CASC3 (CASC3 exon junction complex subunit)
- MAFK (MAF bZIP transcription factor K)
- EIF4G1 (eukaryotic translation initiation factor 4 gamma 1)
- ANKRD11 (ankyrin repeat domain 11)
- GPX4 (glutathione peroxidase 4)
- EPC2 (enhancer of polycomb 2)
- MAD1L1 (mitotic arrest deficient 1 like 1)
- DCTN1 (dynactin subunit 1)
- PFDN2 (prefoldin subunit 2)
- CITED2 (Cbp/p300 interacting transactivator with ED-rich tail 2)
- CREBBP (CREB binding lysine acetyltransferase)
- SRRM1 (serine and arginine repetitive matrix 1)
- BNIP3L (BCL2 interacting protein 3 like)
- HMOX1 (heme oxygenase 1)
- NCOA2 (nuclear receptor coactivator 2)
- RPL21 (ribosomal protein L21)

Decreased expression (100):
VIM, GAPDH, HSP90AA1, TM4SF1, GRAMD1B, TXNRD1, RPS27A, PABPC1, HSP90B1, ACTG1, TOP2A, HSP90AB1, ENO1, ROBO2, PTMA, POTEF, IGF2, UBC, ASPH, AP2B1, FGB, KTN1, PRKDC, ACTR2, TPM4,
KPNB1, IER3, ITGB1, PDIA3, PDE4D, LANCL1, S100A6, WWOX, HSPA9, P4HB, TFPI2, ZNF207, PKM, BIRC3, RTN4, CENPF, CALM2, NOP58, SEMA3C, CXCL8, DEK, CCT5, RBM25, NAP1L1, CANX,
POLR2A, MAP4K5, NPM1, HDGF, SEPTIN7, NUCKS1, PSMD14, S100A10, GLG1, MKI67, XRCC5, ARL6IP1, MAP3K20, FAM107B, DYNC1H1, HIBADH, JMJD1C, TNPO1, TPM3, TFPI, CCT4, NQO1, ANKRD28, ZNF292, SYNE2,
TUBA1B, ANXA2, XPO1, IL6, HSPD1, PRPF40A, BIRC6, MYOF, ZMYND8, MIS18BP1, MAP1LC3B, NEMF, TPT1, PDIA6, ZFAND3, CALR, LDHA, ASH1L, SQSTM1, PCBP2, RAN, RERE, VDAC1, SEMA3A, LDHB

Gene set: Diammonium Glycyrrhizinate_NCI-H2030
Diammonium Glycyrrhizinate perturbation in NCI-H2030 cell line (Tahoe Therapeutics)
